BRD-K78659596_MLN2238_SKMEL1_6.0_h_10.0_um
Homo sapiens, Harmonizome dataset LINCS L1000 CMAP Signatures of Differentially Expressed Genes for Small Molecules

Set type: small molecule perturbation
Association: gene-small molecule associations by differential expression of gene following small molecule perturbation
Measurement: gene expression by L1000 assay

Increased expression (66):
FAS, EIF5A, IGKC, RRP12, IGKV4-1, ASNS, MT1X, LAPTM5, SIRT3, SLC75A1, HLA-DQA1, THBS4, DNTTIP2, CSRP1, POU2AF1, TPD52L1, HMOX1, TPBG, SHC1, IGLL3P, MT1H, HSP90AB1, COL4A5, IGLV2-23, MT1F,
MT1E, TUSC3, 1060P11.3, ANXA1, IGFBP5, HSPA6, NIBAN1, IGKV1-5, AZU1, STX18, GUSBP11, TACSTD2, DDIT4, TRPS1, SLC7A11, CRABP2, IGHD, CXCL8, IGHM, HEBP2, PGGHG, CYP1B1, SCGB1A1, SRGN, JCHAIN,
MBTPS1, SFTPB, HSPA1A, IGL, COL1A1, ARAP2, IGFBP2, VAMP8, GCLM, OLFM4, IGLV3-19, PLCB3, DENND1B, DSC2, BAG3, IGLJ3

Decreased expression (87):
CEACAM1, NFKBIA, FOXN3, CST1, CCN3, FXYD3, KANK1, SPARC, CXCL3, TCF4, MLEC, TCTA, RHOQ, RNASEH2A, CD34, PMEL, PLN, TOX3, CEACAM5, MACF1, HOXB7, LOC100505650, EDNRB, MLPH, AMZ2,
ID4, KRT20, PDZRN3, SPTBN1, RARRES1, CTSV, JADE2, AHNAK2, LYSET, TLE1, GLDC, KCNMA1, IVNS1ABP, MLANA, ACE2, SPINK2, SERPINE2, RXYLT1, LGR5, HMGCS1, KRT23, ALDH1A1, TYRP1, MSH6, NTS,
ASPH, DDB2, UGT2B28, TBX2, TOP2A, PNMA2, CALM1, GPX2, TFF1, TUBA1A, FXYD2, FHL1, TSC22D1, AREG, CD24, CCND1, AOX1, SOX4, TSPAN8, BEX1, KANK2, SOX9, TMEM47, GTF3A, PAN2,
PIP4K2B, DCT, PLCB4, DDX3Y, CDC20, RELN, RBPMS, HDAC9, ITGA6, MGLL, ELF1, MTSS1
